Gene set: K562 ABEXINOSTAT 100NM 24H
Species: Homo sapiens
Database: Enrichr library Sciplex Drug Perturbation Signatures 2025
Set type: genes differentially expressed after treatment with a drug or compound
Resource: https://jaspar.elixir.no/

Up-regulated or higher (500):
AAK1, AATF, ABCA3, ABCB9, ABCD3, ABR, ACSL3, ACSL4, ACTG1, ACTN4, ACVR1, ADAMTSL4, ADGRB3, ADGRE2, ADGRL1, AFF1, AGPAT4, AHCYL1, AKAP10, AKT3, ALDH1A2, ALOX5, ANKIB1, ANKRD13C, ANO10,
AREG, ARHGAP21, ARHGAP42, ARHGEF12, ARID5B, ARL15, ARMC9, ARMH3, ASRGL1, ATG2A, ATP2B1, ATP6V1A, ATXN1, BABAM2, BBS9, BCL2L1, BCOR, BICD1, BLMH, BMP2K, BSG, BST2, BTBD9, CA8, CADM2,
CALN1, CALU, CAMK1D, CAMKMT, CAP1, CAPZB, CASK, CASS4, CAVIN1, CCDC32, CCDC57, CCDC88B, CCDC92, CCM2, CCND3, CCSER2, CD44, CD46, CDC42BPA, CELF1, CELF2, CEP128, CERS4, CFAP161, CHCHD2,
CHLSN, CHST11, CKAP5, CLEC16A, CLIP2, CMBL, CMIP, CNKSR3, CNNM2, COL1A1, COL26A1, CORO2A, CPEB4, CPED1, CR1L, CRADD, CSNK2A2, CSTPP1, CTSB, CTSH, CUL3, CYFIP2, CYTH3, DAPK1, DENND1A,
DENND5B, DHRS3, DIP2A, DIS3, DLGAP3, DMD, DMTF1, DMXL2, DNAJC1, DNAJC6, DNM1, DST, DYM, ECE1, EDEM2, EGFL7, EHBP1, EIF3H, ELAPOR2, ELL2, EML4, EPAS1, EPB41, EPB41L2, ERC1,
ERI1, ETFDH, EXOC3L2, EXOC6B, EXT1, EZR, FAM168A, FAM177A1, FAM20B, FAM222B, FAM227B, FAM78A, FAM89A, FASTKD1, FBXW7, FCHSD2, FDXR, FGGY, FLT1, FLVCR1, FMNL2, FNDC3B, FOXO1, FOXO3, FRYL,
FUT8, FYB1, FYN, GAD1, GALNT10, GALNT6, GAPDH, GIPC1, GIPR, GMPR, GOLM2, GPAT3, GPATCH11, GPCPD1, GPHN, GPR107, GRK5, GSTO1, GTF2IRD1, H1-2, H2BC8, HABP4, HBA1, HDAC2, HELB,
HIP1, HIVEP3, HLA-E, HLCS, HNRNPA1, HOMER1, HS2ST1, HSPG2, HYCC1, IL16, IL6ST, IPO9, IQGAP2, IST1, ITPR1, ITPR2, ITSN1, JAZF1, KAZN, KCNH8, KCTD11, KDM7A, KIAA1328, KIAA1958, KIF13B,
KIF1B, KIF3A, KIZ, KLHL32, KLRG1, KRT18, KRT8, L2HGDH, LAPTM4B, LASP1, LDLRAD3, LGR4, LIFR, LONP2, LPGAT1, LRBA, LTBP1, LTN1, MACO1, MAGI3, MAML3, MAN1A1, MAN2A1, MAP7, MAPKAPK2,
MAPRE2, MARCHF1, MARCHF7, MARK2, MCUB, MECOM, MED13L, MEF2C, METTL2B, MFGE8, MFHAS1, MFSD12, MICAL2, MON2, MORF4L2, MPG, MPP2, MRPL13, MRTFA, MYB, MYCBP2, MYH10, MYLIP, MYO1D, MYO1E,
MYO3B, NAF1, NAV1, NCOA1, NEDD4L, NES, NOSTRIN, NPAS1, NPL, NPRL3, NSUN6, NTRK1, NUMB, OLA1, OPHN1, OSBPL6, OSBPL8, PABPC1, PARD3, PARD3B, PCMT1, PCNX1, PDE8A, PDIA3, PDZD8,
PHF12, PHF21A, PHIP, PHTF2, PI4KA, PIBF1, PICALM, PIGM, PIP4K2A, PKM, PKN1, PLD3, PLEKHA8, PLEKHH2, PNPLA8, POTEF, PPARGC1B, PPCDC, PPFIBP1, PPHLN1, PPM1H, PPP1R12B, PPP1R14C, PPP1R16B, PPP3CA,
PRAME, PRKACB, PRKAR2B, PRKCA, PRKCB, PRKD2, PRKN, PRKRIP1, PSMD1, PSMD14, PTK7, PTPN1, PTPN12, PTPRF, PTPRJ, RAB10, RAB31, RAB3B, RABGAP1L, RAI14, RALY, RANBP9, RAP1A, RAP1B, RAPGEF2,
RARS1, RASAL2, RASSF3, RBFOX2, RBMS2, RC3H2, RCAN1, RCOR1, REEP5, RELN, RERE, RFX2, RGS20, RHCE, RHOBTB3, RHOH, RIPOR3, RLF, RMND5A, RNF115, RNF149, RNF168, RNF24, RNGTT, RORA,
RPL13A, RPL15, RPL18, RPL23, RPL37, RPL37A, RPL4, RPL7A, RPS10, RPS18, RPS21, RPS24, RPS25, RPS29, RPS9, RRBP1, RSPH3, RSU1, RTN4, RUNX1, RYBP, SACK1A, SAFB, SAMD4A, SAMD5,
SCAF11, SCAMP1, SCFD2, SCG3, SDCCAG8, SEC13, SEC22A, SEC24C, SEC24D, SELENOI, SEM1, SEPTIN6, SERBP1, SERP1, SERPINB9, SERTAD2, SESN3, SFTPA2, SH3PXD2B, SIMC1, SIPA1L1, SIPA1L3, SLC10A7, SLC20A2, SLC22A23,
SLC24A4, SLC25A17, SLC25A37, SLC35D4, SLC35F3, SLC44A5, SLC45A4, SLX4IP, SMCHD1, SND1, SNX24, SNX29, SORCS1, SPATA17, SPG7, SPIRE1, SPPL2B, SRGAP2, SRP54, SRPK2, SRSF11, SSBP3, ST6GAL1, STAT3, STK38,
STON2, STX7, SUCO, SUGCT, SUPT3H, SYNJ2, SYP, TAF12, TAFA2, TBC1D1, TBC1D19, TBPL1, TCAF1, TCF7L2, TCTN3, TENM1, THRB, TIMP1, TMEM108, TMEM163, TMEM164, TMEM50A, TMEM65, TMSB10, TNIK,
TOP6BL, TP63, TPI1, TRAPPC9, TRMT10C, TRPS1, TSC22D1, TSPAN5, TUBA1C, TUSC3, TVP23A, TXNIP, UBB, UBE2E2, UBE2G2, UBE2H, UBE3D, UBL4A, UFD1, UGGT1, USP6NL, VCL, VIM, VMP1, VPS13B,
VPS41, VWA8, WDR44, WDR47, WDR73, WWP1, YTHDC1, YWHAE, ZBTB20, ZCCHC14, ZCCHC7, ZDHHC17, ZER1, ZFAND3, ZFPM1, ZFYVE28, ZHX3, ZMIZ1, ZNF124, ZNF367, ZNF431, ZNF609, ZNF611, ZNF821, ZSWIM6

Down-regulated or lower (500):
AARS1, ABI1, ACACA, ACBD6, ACO2, ACSS2, ADAM10, ADCY7, ADD3, ADGRV1, AGO2, AGO3, AIG1, AKAP9, AMBRA1, ANGPT1, ANK1, ANK3, ANKRD11, ANKRD17, ANP32A, ANP32B, ARFGEF2, ARHGAP11B, ARHGAP24,
ARHGAP6, ARID1A, ARID1B, ARID2, ARL6IP6, ARTN, ASH1L, ASH2L, ASPM, ASXL1, ATAD2, ATAD2B, ATAD5, ATP2A2, ATP5MC3, ATXN2, BAZ1A, BAZ1B, BAZ2B, BBX, BCAT1, BLTP3A, BMPR1A, BPTF, BRAF,
BRCA1, CAB39, CANX, CAPNS1, CAPZA1, CARS1, CBX5, CCAR1, CCDC138, CDC27, CDC45, CDKAL1, CENPF, CENPP, CEP152, CEP350, CEP85L, CERT1, CHD4, CHD9, CLASP1, CLASP2, CLIC1, CLIC4, CLINT1,
CLIP1, CNTNAP2, COG5, COMT, COPB1, CREBBP, CRPPA, CSDE1, CTSC, CUX1, CYB561, DARS1, DCAF6, DDX6, DHCR7, DHDDS, DHX34, DHX9, DIAPH1, DIDO1, DIP2B, DLG1, DNAAF9, DNAJC7, DNM2,
DOCK8, DROSHA, DSCAM, DYRK1A, ECI1, ECPAS, EDEM3, EHMT1, EIF3A, EIF4G1, EIF4G2, ELOF1, ENO1, ENOSF1, EP300, EPC1, EPS15, EXO1, EXOC4, FAM13A, FAM193A, FAM193B, FANCI, FASN, FBXL13,
FBXO28, FDFT1, FDPS, FGF13, FHIT, FLNB, FNBP1, FRS2, FTL, G3BP1, GALNT5, GANAB, GARRE1, GBE1, GCC2, GDA, GFPT1, GNB1, GNPDA1, GOLGA2, GON4L, GPBP1, GPBP1L1, GTF2I, HDLBP,
HEATR1, HELZ, HMBOX1, HMGCS1, HNRNPA3, HNRNPU, HP1BP3, HSP90AA1, HSP90AB1, HSPA5, HSPD1, IARS1, IBTK, IDE, IGF2BP1, IGF2BP2, IGF2BP3, IGF2R, IKZF1, ILF3, IMMP2L, INO80, INSIG1, IQGAP1, ITFG1,
ITFG2, ITGB1, JAK2, JMJD1C, KCNQ5, KDM2A, KDM3B, KDM4B, KDM4C, KIF13A, KIF2C, KMT2A, KMT2C, KMT2E, KMT5B, KPNA1, KPNB1, KRIT1, LARS1, LARS2, LDLR, LETM1, LIN28B, LRCH3, LRP12,
LRRC8B, LSG1, LSM14A, LTAP1, LYRM4, MACF1, MAML2, MAP3K2, MAP3K20, MAP4K3, MAPK1, MAPKAP1, MARCHF3, MAST2, MBD5, MBOAT7, MCAM, MCM4, MCPH1, MDM4, MDN1, MED12, MED13, MEIS2, METTL16,
METTL8, MFN2, MFSD11, MFSD2B, MIB1, MKI67, MKLN1, MLLT10, MMS22L, MOB1B, MRPS18B, MSI2, MTDH, MTHFD1L, MTOR, MTREX, MUSK, MYO9B, NAA25, NAP1L1, NAP1L4, NBAS, NCKAP1, NCOA2, NDC1,
NDUFS1, NEB, NEMF, NETO2, NF1, NFAT5, NFATC2IP, NFE2L2, NFIA, NIBAN1, NIPBL, NKTR, NLN, NMT1, NMU, NOC2L, NOL9, NPAT, NPEPPS, NR3C1, NSD1, NSRP1, NSUN4, NUCKS1, NUP107,
NUP153, NUP155, NUP160, NUP210, NUP214, OGDH, OGT, P4HA1, P4HB, PA2G4, PACS1, PARK7, PBK, PBRM1, PCDH9, PCSK6, PDE3B, PDLIM5, PDPR, PDSS1, PEX14, PFKFB4, PHACTR4, PHF14, PHF19,
PHKB, PIGU, PKD1, PKN2, PLCB1, POLA2, POLK, POLR1A, POM121, POM121C, PPA2, PPARD, PPIL2, PPM1B, PPP2R2D, PPP2R5A, PPP2R5C, PPP4R3A, PPP4R3B, PPP6R3, PRDX5, PRKDC, PRP4K, PRPF8, PRRC2B,
PRRC2C, PSMA1, PSMD5, PTBP2, PTBP3, PTPN2, PTPN7, PTPRC, PUM1, PUM2, PUM3, PUS7, QKI, QPRT, QSER1, RAB7A, RAD18, RANBP2, RBBP6, RBM10, RBM15, RBM33, RBM6, RBMX, RC3H1,
RESF1, REV3L, RFWD3, RHAG, RICTOR, RNASE3, RNF169, RNF216, RNF217, RNF4, RPN2, RPRD2, RPS5, RPS8, RSF1, SATB2, SCARB1, SCD, SCFD1, SEC31A, SENP6, SEPTIN11, SESN2, SETD2, SF3A3,
SF3B3, SFSWAP, SGMS1, SLC25A13, SLC25A21, SLC30A9, SLC38A1, SLC38A2, SLC39A11, SLC6A6, SLMAP, SMARCA4, SMARCC1, SMC1A, SMC6, SMG1, SMIM44, SMURF1, SMYD3, SOX6, SPAG9, SPATS2L, SPTBN1, SPTLC1, SQLE,
SRP72, SRRM2, SRSF4, SSBP2, STAG2, STAT5B, STK40, SUCLG2, SUGP2, SUSD1, SUZ12, SZRD1, TAC4, TANK, TAOK1, TAOK3, TAPBP, TARS1, TASOR2, TBC1D5, TBL1X, TBL1XR1, TCF12, TCF3, TCP1,
TENT2, TET1, TFPI, TFR2, TGFB1, TGFBR3, TGOLN2, THADA, THRAP3, TIAM2, TIMELESS, TLN1, TM2D1, TMEM181, TMEM245, TMEM87A, TMOD3, TNPO3, TNRC18, TONSL, TOP2B, TPR, TPX2, TRIP12, TRPC4AP,
TRPM7, TSC22D2, TTC17, TTC3, TTF2, TUT4, TXNRD2, TYK2, UBA2, UBE2B, UBE2N, UBE3A, UBE3C, UBE4B, UBN2, UBR1, UBR4, UQCRH, USP24, USP32, USP34, USP47, USP8, VARS1, VPS13D,
VPS51, VWDE, WAC, WARS1, WDR20, WDR70, WNK1, WRN, WSB1, XKR3, XPO1, XPO4, XRCC4, XRCC5, YARS1, ZDHHC14, ZFPM2, ZMYND8, ZNF207, ZNF217, ZNF292, ZNF326, ZNF638, ZRANB2, ZYG11A
